testosterone_human_MCF-7aro cells_GSE10911_ligand:160
Homo sapiens, Enrichr library Ligand Perturbations from GEO

Study: GSE10911
Set type: genes differentially expressed after treatment with a ligand
Resource: http://www.ncbi.nlm.nih.gov/geo/

Up-regulated or higher (304):
ASPM, CELSR2, CENPE, CDV3, ANKRD13C-DT, SOX3, JADE1, DDAH1, NUSAP1, TPX2, CAPG, TBC1D31, NT5C2, FIRRM, NOS1AP, CKS1B, POF1B, DMD, PHGDH, FKTN, SLC39A7, ANXA6, NDC1, SERPINA3, EMC9,
MKI67, ACACA, GPRASP3, PTTG1, CCNB1, PBK, LBR, CDKN2C, SNX10, SP140L, ECI2, RAPGEFL1, NPY5R, BET1, TMPRSS3, CKAP2, PGR, KIF18A, MLLT11, CENPI, HMMR, STIL, MPPED2, OPA1, AREG,
GRB14, STAT6, DEPDC1, JAK2, TBL1XR1, SLC9A6, LOC100510224, RHOBTB3, HSD17B11, TTK, SESN1, FKBP3, SORD, BST2, FHL1, SULF1, DEPTOR, FRK, USO1, NAB2, KIF2C, TST, RDX, AHNAK2, LINC00623,
TECR, MGP, AGR2, AP1AR, NUCB2, H2AC8, CA11, APOLD1, PSENEN, MANEA, IRS1, SGK3, AP1S1, CTR9, CCNA2, SYNE2, ARMCX3, GREB1, CA8, DLGAP5, KLK11, RSRP1, PSRC1, PROS1, CLIC3,
LRIG1, ATRNL1, XBP1, CDK1, POMZP3, RAB31, NMRK1, SLC27A2, KIF11, DKFZP564C152, ARMCX1, KIF4A, OIP5, ST6GALNAC2, MELK, CAP2, TMEM14A, SLC39A8, TSPO, BARD1, ZNHIT6, DDX17, TUBD1, MYL6B, EMP3,
PRC1, FOXM1, ASH1L, UPF3B, CEP55, BLVRB, CDCA8, DLEU1, CADPS2, COL21A1, CDKN3, RACGAP1, DPM3, GLA, CIT, KIF18B, MORC4, MOCS2, DYNLT3, RAB29, PPIP5K2, TPBG, FAM114A1, SLC33A1, HMGN3,
TMEM168, FAM216A, TENT5C, TRIM2, P4HA1, ASCL1, CALCR, SCD, DAD1, ACYP1, CDC6, ITPRID2, PDZK1, BUB1B, TPD52L1, FA2H, ADD3, BHLHE41, AGO2, CYP26B1, S100A7, DSG2, TP53TG1, RHOBTB1, GNG13,
KIF15, RASA4CP, ESPL1, BFSP2, NEMP1, RBBP8, GOLPH3L, CDCA3, ELL3, NPY1R, NMI, MAN1A1, SLC5A3, SPATS2, SORL1, GALK2, EXTL2, RNASE4, CRABP1, CDC20, FABP5, ELOVL2, IGSF1, NMU, CCNB2,
E2F8, KRIT1, SIAH2, PHF21A, LMAN1, PKIA, DBF4, LGALS3BP, SPAG5, MSMB, SRP54, CCDC170, KIF20A, SGCE, PSPH, B3GALNT1, PDCD4, RPRD1A, ELOVL6, IFI27, PFKM, BLNK, RPL39L, SKA1, SPDL1,
ARMCX6, GFRA1, ZP3, SSR3, ANG, LGALS1, GPSM2, ANKRD36B, FANCI, ECT2, GALNT12, UAP1, SKIC3, TMEM164, NQO2, CAV1, DKFZP586I1420, S100A6, KLK12, SEMA3C, ZBED8, SLC19A2, HSPA4L, SGK1, PLCB4,
ELAPOR1, ACOT13, GCA, SIDT1, RASA4, GJA1, PIR, METTL4, CKS2, TFF3, KDELR3, ANP32E, EGR3, HOXC6, HMGCR, PDSS2, NDC80, AURKB, H2AJ, DYRK1A, CASD1, NCAPG, SLC6A14, ST7, MYBL1,
HLA-DMA, S100A8, RAP1A, PRKCH, NRIP1, SKP2, SLC2A10, HOXA5, ZNF227, S100A4, TOP2A, BIRC5, MUC1, FKBP14, CALB2, TMT1A, KIF14, CENPA, PNRC2, FKBP11, ATP2B4, UGDH, ABCA12, MYB, PRUNE2,
CRIP1, TFF1, ICAM3, NEK2

Down-regulated or lower (296):
DNAJB6 CRABP2 SELENOP PSG9 OASL BPGM GABARAPL3 PIEZO1 MALL SCN1B NRBP1 RETREG1 BCAR3 SMYD2 EGLN3 COL5A1 CDR1 UPK1A GUSB S100P HOXC13 PLK2 TFAP2A CSTA CXADR
LINC00963 LOC100509764 EPOR FJX1 GSTM2 FZD8 P2RY2 TMPRSS2 TNFAIP3 NSMF ITGB6 HTRA1 BMP7 NDRG4 HMOX1 SYNGR3 P2RX4 TLE2 ACHE TGFB1I1 FZD2 ELF3 BAK1 STAT3 HPS5
GPRC5A TUFT1 UGT1A10 CAMK1D MDK OPLAH CRISPLD2 CRIM1 TIMP3 GDF15 PXDN NMNAT2 KIF3C RND3 PHLDA1 DRD1 KIF5C GBP2 CNTNAP2 AQP3 CIRBP FOXI1 DUSP1 TNFAIP8 PAPSS2
DHRS2 CSGALNACT1 TCF7L1 FZD7 MYH9 WDR1 BCL2L11 SIK1 BRD9 EPAS1 PSD3 BAG3 SLIT2 ATF3 LXN ID3 TGFBI GLRX PSG6 TRIM16 CGA GSTM1 CPE ACTG2 SRPX
NT5E TCIM EDIL3 PLXND1 TRIB1 RGS16 JAG1 UPP1 ANOS1 TENT5A TAGLN PDE1A CAMK2N1 NAT1 ARNT2 CDH3 LMCD1 NBEA ABCC3 COL18A1 MAOB ASAP1 TFPI CCN2 RPS6KA2
INHBB EDN1 IGF2BP2 PSG5 PRKAR2B PMP22 PRKCD NEDD9 LRRC15 INAVA CNN2 TNS3 KAT2B SOX11 ENC1 FLNA MARCKS EFNB2 NIBAN1 GATA6 DUSP2 IER3 FYN KRT81 CLDN1
SH3BGRL LYPD1 RSAD2 F2RL1 MXRA7 NUAK1 LIMCH1 CASP3 ANXA3 EGR1 TLR2 MYO1B SERPINE2 IGFBP3 ANXA1 SCG2 PALLD PDLIM1 ANXA2P2 CLDN9 SMAD3 PPP1R15A L1CAM ARFRP1 N4BP3
FSTL3 SYTL2 EFEMP1 NELL2 APOD SH3BP4 PLEKHO1 RELB PCSK2 EFNA1 HCAR3 ZIC3 SPSB1 BAG1 ZFP36L2 SNHG17 BMERB1 PLSCR3 PGBD5 PCDH17 TFPI2 KLF6 DUSP3 SPRY2 MTCL1
BTG1 GPR87 RPRM SEMA4C MPZL2 PTPRG DUSP4 TGFB2 COTL1 GPC5 ATP10D UGT1A4 HES1 ZYX SCCPDH FHOD3 ANXA2 CNNM1 ENTREP1 IFIT1 MAFF GADD45A TNFRSF21 ACKR3 GALNT2
MATN2 RGS2 CXCR4 SCUBE2 GRAMD2B SCHIP1 PGM5 CCN5 MIR22HG RHOBTB2 FBN2 STON1 RFTN1 PLS3 LOXL2 FGFR2 DDIT3 PID1 ADGRL1 CCL5 QKI AUTS2 ENTPD3 SGCG FN1
CD55 FHL2 FSCN1 FAM171A1 MGLL DUSP10 FFAR2 SAT1 PMEPA1 TLE1 MAN2A1 APOBEC3B KRT17 SPANXC SAMD4A FERMT1 ZMIZ1 LDOC1 GEM ITGAV SELENOW AMOTL2 SLC31A2 TAX1BP3 MAP3K14
TPM4 SOX9 SLCO2A1 PODXL THBD CITED2 CERK LHX2 CSRP1 MAN1C1 CYP1A1 FAM110B GABBR2 MAP1B DNM3 SNAI2 ITPR1 KCNK15 RAI2 DAB2 EPPK1
